Organism: Homo sapiens
Source: Harmonizome dataset LINCS L1000 CMAP Chemical Perturbation Consensus Signatures
Set type: small molecule perturbation
Association: gene-small molecule associations by differential expression of gene following small molecule perturbation
Measurement: gene expression by L1000 assay

Increased expression (201):
TTC19, CIDEC, LEP, MT1X, CCNJL, TTLL5, RHOF, ADAMTSL2, NAA40, CHST11, TNMD, ACACA, BEX3, CNOT2, RPL23AP32, ANK2, EPHA7, RPH3AL, NOP14, LRP8, CTSW, FZD2, ACKR1, STK39, NDNF,
NDRG3, CILK1, RXYLT1, STXBP2, PSMC3IP, ABHD14A, TIMP4, NOS2, PIK3CD, ADGRE5, PIWIL2, ACTMAP, CXCR3, CEP112, TNN, BLVRA, PMP22, WSCD1, GNS, HAVCR1, SHOX2, LETM1, PCDH9, ACACB, PFAS,
RNFT2, LITAF, NOTCH2NLA, SPATA6, MATN2, FBXW4P1, XYLT2, THOC5, ARHGEF40, ADIPOQ, IFT27, PDSS2, SLC25A37, FER, TMX2, SLCO4C1, ATP6V0E2, DNMBP, OCEL1, ARMH3, KIF16B, GATD3, MRGBP, TEX261, ADAMTS9,
DEFB4A, COMMD4, MPHOSPH9, SLC24A1, FABP3, TMEM184B, ZC3H12A, EBF2, NACA4P, FADS1, NUP107, SEMA6A, DENND2A, KIAA0319L, OGN, TOE1, HDDC2, ZNF711, TTC38, MRPL49, CCDC181, GAS2L1, CARMIL1, RTCB, TRIM9,
NEFH, ZNF696, DHRS11, SLC37A4, APOO, SRGAP3, ACTR8, RBM28, CD96, ARHGAP15, ESRRB, ADGRL3, DXO, BACE2, NPHS1, PSEN2, SALL2, TATDN2, ESR2, ECI2, GCAT, METTL2B, UQCR10, C1orf56, NF2,
CERK, TRPM3, ERBB2, KLRC3, DRC8, PTH1R, TNFRSF1A, ZNF652, PDLIM1, TBL2, CYP2A13, ATP5MC2, MMP2, ZZEF1, UNKL, PPM1H, HMG20A, SSX3, RBL1, RITA1, S100B, NXPE3, NKIRAS2, MUTYH, IL1B,
NLGN3, SELPLG, MRPL52, SMAD3, CDH22, SFXN1, GPC3, NUP85, SAP30BP, XPNPEP2, CYFIP2, ALG3, CCL17, CCDC57, BCAS3, KIR2DL1, METTL1, PITPNA, EXOSC10, NEUROG1, CS, CENPI, LAMA2, USP49, GTPBP1,
PYGO1, VAV1, NOLC1, CRYBB2, DVL2, STAMBP, SPHK2, GRIK1, NTRK3, NAAA, ABHD4, ATXN2, PRKRIP1, WDR6, SOBP, CITED1, HARS1, GPD1, ETV1, SNF8, AQP7, ADRA2A, GPN2, URB1, GRTP1,
SYTL2

Decreased expression (220):
HSP90B2P, ITGB5, STK25, DUSP11, CBR1, DLGAP2, TMPRSS4, CDH13, STX1A, CHST1, RAB2A, ETNPPL, CDK2, PCSK2, SLC38A2, MTDH, UBE2A, TFAP2A, KLK10, RIMBP2, S100A14, ETS2, SAMD9, CACNG3, ST6GALNAC5,
NRGN, INHBA, GAD2, TTN, RBM4B, RAP1A, MEX3D, SIPA1L1, STK38L, NT5E, EPHB6, SDS, GOLGA5, KLK8, CYP2E1, CXCL10, GAS6, ANP32E, CAMKV, RGCC, ANKRD12, PDLIM3, COL1A2, RNF139, IFNA4,
COPB1, UBXN4, CTAGE9, HSPB3, CYP2J2, SORBS2, MN1, SHANK2, AKAP11, PTGS1, FCHSD2, ZNF195, ABI1, LECT2, AKR1C4, SYPL1, BGN, YTHDF3, NDUFA10, SCN3B, GJB3, RNH1, GRHL2, ONECUT1, ANKS1B,
MAPK8, NTSR2, ELF1, SULF1, ACTN1, SCP2, COPS5, FBXO38, OTC, AHR, IL12A, FMR1, RCOR1, APCS, SERPINB2, TMEM47, ZC3H13, GLS2, DSP, DUSP4, CUL3, CXCL9, CHST4, ZNF507, CRLF1,
CD14, MAS1, CEL, HBS1L, CP, CDC50A, EIF3E, ZNF365, MTERF4, NDUFA5, BCL11A, BSN, ITIH4, ZNF22, MAT1A, ARPP21, ETFA, PCSK6, ESRRA, B3GNT2, HSD17B2, DRC11, KLF8, LMO3, PPP1R3C,
KRT23, KCNN3, IL4R, ITGB6, EIF3M, CAMK2A, SCGB2A1, OVGP1, OLR1, ARPC2, C2CD2L, CCT3, CHODL, FAM163A, GNAI3, LY6H, CYP2D7, PASK, PLCB1, HSD17B6, HSD17B1, LPAR3, ITIH1, SPATA6L, GJB5,
MEIS1, NIPBL, WNT5B, PYGM, RBM7, SF3B4, SUN1, WRAP73, RAD21, C8B, PDE4DIP, ZNF395, EMC2, SRPK3, PKD1, HAO1, SPP2, BNIP2, TDO2, FEM1B, ILKAP, KCTD20, RALA, CCL7, SLC38A1,
EIF4A2, CALCRL, UBE2W, COX7A1, ANGPTL3, PPP2CA, RANBP9, METRN, COPS8, MTX2, TLR3, ADH1A, RNF7, SCGB1D2, AKAP1, PEX13, PSG6, RAPGEF5, CD46, LMAN1, TGDS, ACTL6B, SLCO1B1, LDB2, LRRC31,
RPL27, GPR37, OR2S2, TNNI2, HRAS, PDYN, CRYBG2, ENG, EED, COL11A1, SYF2, ATP6V1H, CLEC2B, C2, ANO3, BRWD1, CA1, MBD2, PRSS12, MFN1

Gene set: BRD-K64553072
